Gene list: PCGF5
Species: Homo sapiens
Database: Harmonizome dataset CM4AI KOLF21J CRISPRi Gene Perturbation Atlas
Description: polycomb group ring finger 5.  (NCBI Entrez Gene Database, 84333)
Set type: gene perturbation
Association: gene-gene perturbation associations by differential expression of gene A following perturbation of gene B
Measurement: gene expression by RNA-seq

Increased expression (238):
SLC6A1 TYRP1 OLIG1 SIGLEC7 GPR22 ARSF FAM221B NOTUM F7 PTGER4 ZNF556 PLCH2 KCNJ9 USP26 FBXL2 RXFP2 ENTHD1 OR8A1 CELF3 SPINK4 TNNI2 SOX18 TOMM20L LRRC10B MOGAT2
CX3CR1 MS4A12 NLRP9 SERPINC1 PF4V1 PPP1R3G TGM5 SPNS3 TEX38 INVS ATP6V0D2 ZC3H11B CD3D C8orf74 S100A5 MUC22 TAS2R13 SPHK1 ETV2 RNASE6 RNASE2 GDNF NFE2 MAGEA10 HTR6
C3orf85 CES4A PCDHGA9 ZG16 SPEM1 PIRT SRPK3 MYPN IMPG2 FAM228A FAM90A12 NECTIN4 CFAP65 SMIM42 ADAMTSL4-AS2 CIMAP1B H2BK1 LOC124903372 H4C14 TEX13D CPHXL SEPTIN12 NFILZ CNTN6 ROPN1
LRRC71 ACTL10 TMEM229A FAM153A FABP9 PIGR SIX2 FAM90A26 RNF17 UPK3A SELPLG PCDHA8 DMP1 PPM1H CLDN22 CCR3 CDK5R2 FAM186A KCNT1 IL6 ZIC4 CYP3A4 NXPE1 NYAP2 CLCA1
MUC13 CTAGE4 BTNL2 PTPN20 PRR35 CTXN3 KCNS1 FGG HCRT ZNRF4 AICDA ZC3H12D DLX2 LY9 NT5C1A CNTF MRLN NT5C1B ANKRD63 CHIT1 HLA-DQA1 LMOD3 PCDHGA5 RANBP3L PDZRN4
POU2AF1 LRRK2 IRGM COL6A5 SST CD244 CHRNA1 CDH19 TBX1 F2RL2 HK3 WFDC6 SLC32A1 PENK SLC38A3 MAPK11 C9orf57 CFP PRR15L TBC1D28 TBC1D21 F2RL3 C1orf185 CALML6 SLC7A4
CFI NLRP14 GPBAR1 RNF224 HHIPL2 MMP3 GH1 POTEF MST1 DMTN LAMB3 ERMN EFCAB12 PHOSPHO1 NKX6-3 SLC25A31 CYP2D6 GLYATL3 PRKACA FOXF2 CMTM5 KCNA2 PRSS54 IL25 RSAD2
RORC SPATA32 GYPE GCNT7 ZNF835 KCNJ8 ITM2A SLC39A3 UQCR10 PGAM2 NOD1 SRRM1 MT2A ZNF100 TMEM45B GRM6 MED8 CYP39A1 DCAF13 GMPPB TM7SF3 RNF167 EEF1A1 LEFTY2 ADGRB3
BMAL2 SOX6 NVL BSG COL19A1 CDK5RAP3 VMA12 DUSP23 FERMT2 TIGD7 GMDS TUG1 NDUFV2 CKS2 MAN1B1 IGSF9 ZBTB5 LRBA ADRA2C TRPC4AP SLC9A2 IRS4 ATP6V1F BUD31 RUFY3
PDE4B RPL18A ST7 AGO4 IMPA2 ATP6V1G1 NBPF9 CDKN1A INPP5K KAT5 MAN2A2 RPL24 LIMA1

Decreased expression (120):
CISD3, MEOX2, ZNF575, SPAG6, OR14A2, CD164L2, ST18, PRAP1, TRPM8, ROM1, ATP2B3, OR2A14, COL6A3, KHDC3L, FAM43B, INHBE, TOR4A, SAXO1, FDXR, SGPP2, SPMIP10, CSTL1, PDE7B, ASB14, RHOXF2,
HERPUD2, CERS3, CRYBB3, KIF1C-AS1, LCN1, TPPP2, GFRA2, CD27, PKHD1L1, RTTN, ZNF626, CIROZ, WNT3, SPDYE12, IL21R, S100A14, GRK2, SIL1, ZNF384, KLK13, CNKSR1, ZKSCAN7, UBAP2, ANAPC7, RBM14,
PHF6, APPL2, UBAP2L, HRK, AAMP, GLUL, DDX23, REEP4, ZSCAN30, MAMSTR, PPP1R16A, KCNQ4, FUZ, HIPK4, PFKFB2, ZNF724, PUS7, PARG, CDH3, HAVCR2, OTUD4, GINS3, L2HGDH, SNAP91, PKD1L1,
TNK1, ZNF382, CPNE5, PTPRA, CDK14, DGCR2, DOK1, ZBTB6, LYRM7, TTC33, LRRC3, CKLF, FREM2, KIAA1614, ZMYM5, CHRNA4, CCDC170, DCDC2B, CHRNB2, PCDH10, GPR139, CDKL4, NKAIN1, NEO1, MMP23B,
COL26A1, WASHC4, TTC28, YEATS2, SRM, PLPPR2, LARP4, RYK, B4GALT4, PNPLA6, ABCA5, LMBR1, PCDHA12, INCENP, IFI16, NLN, HGS, KITLG, ERGIC1, ATG2B
